# Cross-Species New Alveolar Cell-Specific GSE66627 1

Organism: Homo sapiens
Source: Enrichr library RNAseq Automatic GEO Signatures Human
Set type: genes differentially expressed between conditions of a GEO RNA-seq study

Up-regulated or higher (250):
GALNT5, AGPAT2, LY75-CD302, NKX2-1, VSIG2, ATP5IF1, PHLDB2, ATP6V0E2, MYL9, CHD3, ACADL, SYNC, C5orf24, PODXL2, SESN3, LSM12P1, SDC1, FOLR1, DBN1, LAPTM4B, ATP13A4, TAX1BP3, CYP4B1, NTM, ANKRD1,
PCDH20, KRT8, COL4A3, FAM89B, B4GAT1, ST6GAL1, CTSE, GASK1B, ARHGEF26, SLC44A3, NBEAL2, TGFBI, SLC15A2, LBH, RTL8C, CDH2, HOPX, DOCK11, GSN, ITGB6, PCYOX1, FADS2, ATOH8, DOK4, PMEPA1,
BAAT, ENPP5, AASS, RAB15, COL4A1, ENTREP1, VWA1, FLRT3, TUBB3, CST5, SMPD1, FN1, PHETA1, CAV1, STK38, DDX60, SESN1, RP11-903H12.5, ST6GALNAC2, EMP2, RP11-1415C14.3, ABCC3, EFEMP1, TUBA1A, EPS8L2,
COL1A1, SLCO2A1, TNS1, RRAS, EMB, SLC44A2, COL17A1, MAGED2, KLHDC8B, ID1, TP53INP1, SHC3, TEAD2, TSPAN1, CDKN2B, GPRIN2, TMPRSS2, PDGFA, ADCY9, PROS1, ANXA6, CTSH, TIMP2, RP11-577H5.5, ITFG1,
C19orf33, GGTLC1, ATP10A, AGRN, SNRPN, ALDH3A2, LAMB2, ACOX2, CLIC5, HYAL2, C1orf198, TMEM9, LAMA3, ABLIM1, LOXL4, ECEL1P2, KRT7, GRN, CCND3, TMEM139, SLC49A4, SPATA20, KLHDC7A, H4C11, XXBAC-BPG246D15.9,
AC013264.1, XXBAC-BPG116M5.17, BAD, TMEM54, WFS1, CD151, SLC22A3, UTRN, PON2, MXD4, PDXK, FKBP9, MARCHF2, B3GNT9, TSPAN12, RHOBTB2, TMT1A, FKBP8, HDAC11, AMOT, ROGDI, GGT1, IGFBP7, C14orf132, CGNL1,
NRBP2, FSTL3, PAPSS1, SHISA4, ST3GAL5, EVPL, ID3, CDR2L, C5, PLXNB1, LGALS3BP, CEACAM6, BDH2, SLC16A5, MXRA8, UGT1A6, NDST1, NINJ2, ANOS1, AMIGO2, CLDN6, TMSB4X, RHOBTB3, CLDN18, RCAN2,
BMF, LRP3, UBA7, MDGA1, VEPH1, CFH, CDC42BPG, CRIP2, EFEMP2, CLIC3, FCGRT, SFTA3, EFNA1, SCTR, AC127070.1, IL17D, FGD3, MRC2, KRT4, PPIAP22, NDNF, ACSF2, TMEM125, ABC7-42404400C24.1, BAMBI,
FUCA1, BCAM, UNC13B, PCBP4, SCEL, CALCOCO1, GTF2H2B, PLAAT4, MYH14, COL4A5, TTYH3, OTULINL, EPSTI1, GAS6, MXRA5, RNASE1, DTX4, PBXIP1, CALM3, FGFR3, MMP24, KRT80, PLD3, RP5-1022E24.6, THBS1,
SLC25A1, PINK1, COL4A4, CST6, CTSF, CELSR1, DKK3, TINAGL1, LY6E, PYCARD, BEX3, GALNT10, TLE5, SCNN1B, CLIC6, COL4A2, TAGLN, TNNC1, TP53I3, DPYSL2, AQP1, FXYD3, AL513122.2, SOX4, AQP4

Down-regulated or lower (250):
AC004824.1, AC004824.2, AC005086.2, AC009060.2, AC009299.4, AC013399.3, AC018717.2, AC069542.1, AC073065.3, AC079753.4, AC092933.4, AC108925.1, AC138645.2, AC243945.1, ADAMTS4, ADH4, AF146191.8, AIMP1P1, AL023806.1, AL353898.1, AL354828.2, AL596220.1, APOA2, APOBEC3A, AQP9,
ARC, ARL2-SNX15, ARMS2, ASTN2, ATP1A3, ATP5F1BP1, ATP6V1G2, BLK, BTBD19, BX072566.1, C5AR1, CA5A, CACNA1A, CCL20, CCL5, CCT6B, CD22, CD300E, CD69, CD93, CDH12, CDHR4, CFAP74, CFC1B, CGB8,
CLEC10A, CLEC2B, CLEC4E, COL11A2P1, CSF2RA, CSF3, CSMD1, CT476828.20, CT476828.21, CT476828.5, CXCL1, CXCL2, CXCL3, CXCL8, DAZ1, DLGAP3, DPPA4, DUSP5, DUX4L4, DYDC1, EID3, EIF4EP2, ELOCP33, EMX2, EREG,
EXOC3L4, FAF2P1, FAM169BP, FAM197Y9, FAM241A, FAM78B, FCAR, FCN1, FEV, FLACC1, FLRT2, FLT1, FOS, FOSB, FOSL1, FPR1, FPR2, FRMPD1, GEM, GNRHR2, GOLGA8T, GPAT3, GPR65, GRM2, HERC2P5,
HERC2P8, HHLA1, HNRNPA1P32, HNRNPA1P40, HNRNPCL2, HOXB13, HSPA6, HSPA7, IGHVII-20-3, IL7R, ITGAX, KCNJ6, KCNMB1, KCNQ2, KCNT1, KIR3DP1, KLRD1, KRT26, KRTAP16-1, KYNU, LA16C-13E4.3, LILRB2, LPAL2, LRRC69, LRRK1,
LSAMP, LST1, LYVE1, MAB21L3, MAGEA9B, MC2R, MEFV, MGAT4C, MIPOL1, MIR9-1HG, MROH7, MS4A14, MTATP8P1, MTCO1P23, MTND2P12, MUC12, MUC2, MUC3A, MUC5B, MUC6, MYLK3, MYT1L, NAV3, NCR3, NDP,
NEDD4, NFKBIA, NRN1, NRXN2, ODF4, OR2AT2P, OR2T1, OR4F3, OR5A1, OR5BD1P, OR7E43P, OR7E94P, OR8B10P, PCK1, PCSK5, PDE10A, PI3, PMAIP1, POU2AF1, PPIAL4G, PPP1R26P3, PPP1R2B, PRAMEF5, PRAMEF9, PRRT1,
RARRES2P2, RASL10B, RBM17P2, RBM22P2, REXO1L1P, RIMS2, RP11-1006G14.5, RP11-101E5.7, RP11-10O17.1, RP11-1223D19.6, RP11-125H8.1, RP11-126O22.3, RP11-163O19.1, RP11-192H23.4, RP11-252A24.8, RP11-325O24.5, RP11-402K9.1, RP11-44M6.3, RP11-452D2.2, RP11-574E24.3, RP11-814E24.1, RP3-393P12.1, RP5-1173I20.1, RPL23AP66, RUMY3,
SCGB1C2, SCUBE1, SELE, SEMA6B, SEPTIN7P2, SERTAD4BP, SFTPC, SHANK1, SHISA9, SLC11A1, SLC12A5, SLC17A7, SLC26A9, SLC6A14, SLC6A17, SLC7A11, SLC9A4, SOD2, SPATA31A1, SPN, SPP2, SRRM4, SSPOP, SULT1B1, TAC4,
TARDBPP2, TBC1D3I, TBR1, TIE1, TMEM212, TNFAIP3, TNFRSF17, TNR, TOGARAM2, TP53TG3B, TRIM15, TRIM60P13, TRIM64DP, TSPY2, TSPY23P, TUBB1P2, USP17L11, VNN2, VNN3P, WDPCP, WFDC1, ZC3H11D, ZEB2, ZNF519, ZNF556

Study: GSE66627
